BRD-K36713925
Homo sapiens, Harmonizome dataset LINCS L1000 CMAP Chemical Perturbation Consensus Signatures

Set type: small molecule perturbation
Association: gene-small molecule associations by differential expression of gene following small molecule perturbation
Measurement: gene expression by L1000 assay

Increased expression (183):
ITGB3, DHRS11, CD200, CCL2, SOX4, CIITA, ECI2, AIFM1, PTGS1, ASRGL1, BDH1, GNB5, TSFM, DYRK2, ADCK2, ARL4D, WNT2, SOX17, NDUFA10, PALMD, TMEM62, NPR1, LRRC42, PSMD9, ERAP2,
C2CD2L, OLA1, P2RY14, NDUFA3, IQCB1, ZSCAN16, MECR, COG4, IL22, ADCYAP1R1, PSMD3, SP110, PGR, BHLHE41, ZNF592, NDUFS3, HDAC3, RUNDC3A, ZNF839, NDUFA1, MMP26, DDO, ELOVL1, ACAA1, PHKB,
MYL3, ZNF767P, APOL1, THTPA, MARCHF2, PRR5L, TRPC4AP, EDEM2, TIAM2, COMMD9, DUSP14, RPS6KA1, CD1C, ASCL1, TAP2, GIT1, SLC18A2, ELOB, EXOC2, HOXC4, TBX19, WT1-AS, TBXA2R, EMD, C6orf47,
EZH2, BTN2A3P, MSL3, KLK7, ANAPC5, DCUN1D2, TPPP, SEC24C, BTN3A3, PROCR, MPPE1, CH25H, SEC61A2, RPS21, PSMD13, PEBP1, MRPL16, VPS35, XRCC1, GJA4, ACSF2, SEPTIN2, HTR3A, ATP5MC1, FASTK,
CDC16, CRYZL1, IDH2, RPL28, HIBCH, BST2, ENPP2, FH, POF1B, DSPP, CSF1R, IFT25, APOL2, ABI2, KCNK15, RNF185, UBE2D2, EMX2, RPS3, RASSF9, HOXB3, ACSL5, MEX3D, ALDH1A2, RNF170,
C8orf44, UBE2V1, GYPC, RBBP7, CAMLG, LIMS3, GNS, SLFN12, LAMA3, PLTP, LY75, CAVIN2, MCCC1, STIMATE, CHODL, ECHS1, FCGR2B, UBA7, MED18, SIAH1, BLVRA, TMEM140, RAMP1, BTN3A1, DEPDC1B,
SQOR, P2RY6, HOOK1, HOXB5, PGBD5, UQCRQ, MAP1LC3C, TP53TG5, NSF, TBCE, AGK, PWP1, RASSF7, SLC61A1, CFAP70, ZFP36L2, SFRP4, MPI, SLAMF8, RAB20, BIN1, PLSCR4, ARPC3, MAG, MRPL17,
MRPS22, CARHSP1, SEPTIN8, TRAPPC6A, ZNF493, RAB29, DYNLRB1, AOC1

Decreased expression (193):
COL6A3, F12, PTPRK, KRT5, FZD7, CSTA, CUX2, TCP10L3, HTRA1, SLC25A15, ADNP2, SLC12A6, PAH, TRIB3, DCAF16, CYP3A43, CHORDC1, LIN7A, S100A7, ATXN10, ASGR2, KRT13, KRT14, ARNT2, SULT2A1,
AQP3, CAAP1, LINC01278, PKP1, MBL2, STC2, PERP, KRT24, DAZL, SLC22A1, SDCBP, ERBIN, UFM1, HPX, KLF11, CAMSAP2, PLG, SLC7A5, TPTE, CD4, AHSG, EN1, CRISP2, TP53AIP1, SLC34A1,
CFHR4, FCN2, ESRRG, TFR2, CNNM3, EPHX2, PRR15L, LTF, RNF216, ELL2, CCL23, UPB1, FOXF2, TRA2B, CCL16, CD5L, SPTLC3, TENM1, POSTN, DLEU1, BHMT, PON1, C9, DIO1, NUP50,
APOBEC3A, GABRP, MAPK1IP1L, C5, DPYS, CBFB, SIM2, SRSF3, ATP6V0A4, SERPINA4, SAGE1, SNX16, F9, APOF, DDX18, SLC2A2, SPI1, GLOD4, HPR, SLC6A1, VPS37B, ALDH8A1, CCDC198, GPSM3, PCGF1,
ALDH1L1, CABIN1, KRT31, LCK, CMPK1, COL3A1, IRX4, HBB, RASA1, PTPN13, SUPT16H, SREK1, METTL16, AMBP, CNNM1, COL4A1, LCN2, MTARC1, MAK16, SEC63, SERPINC1, KDM6B, PDE5A, GABRB2, CACNG2,
STEAP3, JAG1, CYP2A6, BCLAF1, ENTPD5, PLS3, PIK3C2G, MAT1A, PDE8B, CHRM3, HSD17B6, PPP1R3C, SLC16A2, ODF1, CYP2C8, FGF14, TRIM2, ANGPTL3, JCHAIN, CD44, ST8SIA5, MST1, BICRAL, GSTA3, CDON,
TES, PTPRZ1, NRAP, SPECC1L, NR4A2, GGT1, SLC4A7, ZCWPW1, CACNA2D1, HNRNPA2B1, KLF15, DESI1, CYP3A4, CFP, SPARCL1, PIGV, CYP4A11, CHD1, NCOR1, GLUD1, MLLT3, ITIH3, CA5BP1, SPRR1B, CCDC88C,
GPR75, AKR1D1, NAA50, B4GALT1, DCLK1, CASD1, PITPNB, RDH16, PPP1R2C, SLCO1B3, CETN3, PSG5, BTF3P11, ROBO1, LECT2, SBNO1, SYCP2, UGGT1
